Organism: Rattus norvegicus
Source: Enrichr library TG GATES 2020
Set type: genes differentially expressed in rat or human cells and tissues after a compound
Resource: https://toxico.nibiohn.go.jp/english/

Genes (316):
Aass, Abca8a, Abcb1a, Abcb9, Abcc8, Ablim3, Acaca, Acly, Acmsd, Acot13, Acot4, Acp3, Adamts1, Adar, Adss1, Afmid, Ahsp, Aif1, Akr1c3l1, Akr7a3, Alas2, Aldh1b1, Aldh5a1, ALDR5, Alox15,
Amacr, Amigo3, Angptl4, Apol7a, Apol9a, Aqp11, Por, Arhgef19, Arhgef37, Asns, Tat, Atf4, Atf5, Atg10, Atp2b2, Bbox1, Bcl6b, Ca3, Cars1, Casp12, Cavin3, Ccdc28a, Ccnd1, Cd320, Cdc25b,
Cdkn1a, Cdr2, Cgn, Chmp4c, Cited2, Clec2d2l2, Cmpk2, Cmtm6, Cpa3, Cpt1a, Creb3l3, Creg1, Creld2, Crem, Cry1, Csrp1, Cstpp1, Cxcl10, Cyp1a1, Cyp1a2, Cyp26a1, Cyp26b1, Cyp2j10, Cyp2u1, Cyp4a1,
Cyp4a3, Cyp4a8, Cyp7a1, Ddc, Ddx60, Decr1, Dhx58, Dmpk, Dtx3l, Ech1, Eci1, Egr1, Lbp, Eif2ak2, Eif4ebp1, Elovl6, Enpp2, Enpp3, Epha2, Eps8l2, Erg28, Ethe1, F5, Faap20, Fabp7,
Fasn, Fgf21, Fggy, Fkbp5, Flcn, Fnip1, Fnip2, Foxa3, Fut1, Fxyd1, Gabarapl1, Gadd45a, Gde1, Ggct, Gls2, Glyctk, GM14744, Gmppb, Gnl3, Gpr146, Gpt2, Gria3, Grpel2, Gsr, Gss,
Gstm7, H6pd, Hamp, Herc6, Herpud1, Hes1, Hes6, Hlcs, Hmcn1, Hmgcr, Hpgd, Hpgds, Hsd11b2, Hsdl2, Hyou1, Ifi44, Ifi44l, Ifit2, Ifit3, Igfbp2, Igtp, Il1r1, Irf7, Irf9, IRGM1,
Irs2, Isg15, Itga6, Itgb2, Jun, Junb, Klf10, Klf11, Klf2, Klf4, Klf6, Klhl21, L3hypdh, Lgalsl, Lgsn, Lims2, LOC100366216, LOC102546784, LOC102546992, LOC102549726, LOC102550246, LOC102550606, LOC102552369, LOC134484068, Lrat,
Mafg, Map2k6, Mars1, Mdh1, Mdp1, Meis1, Mgst3, Mical2, Mitd1, Mpeg1, Mrpl50, Mt2, Mtmr7, Mx2, Mybl1, Myc, N4bp2l1, Nampt, Ndc1, Net1, Nmnat3, Nol8, Npas2, Nr0b2, Nr1d1,
Nr1d2, Nr1i3, Nrep, Nupr1, Nutf2, Oas1b, Oasl2, Ogfr, Olr59, Osbpl3, Osgin1, Pak1, Paqr9, Parp12, Pcp4l1, Pdcd4, Pelo, Phgdh, Pim3, Pklr, Pla1a, Pla2g12a, Pla2g4a, Plaat3, Plekha1,
Plpp2, Pmepa1, Pnpla3, Polg, Ppara, Ppp1r15a, Ppp1r26, Prkcb, Psat1, Ptprf, Pygl, Pyroxd2, R3hdm2, Rab30, Rab40b, Rad51b, Ramac, Rapgef4, Raph1, Reep5, Rem2, Rgs16, Riox1, Rnf114, Rnf144b,
Rnf152, Rnf213, Rpa1, Rprm, Rsad2, RT1-Ba, Rt1-ec2, RT1-S3, Rtp4, Sall1, Sardh, Sbk1, Scd, Scpep1, Sdc1, Sdr42e1, Sds, Sdsl, Sez6, Slc10a2, Slc1a3, Slc1a4, Slc22a5, Slc25a33, Slc2a5,
Slc34a2, Slc39a10, Slc3a2, Slc6a6, Slc6a9, Slc7a1, Slco1a6, Slfn5, Smad7, Snx10, Spc24, Spon2, St6galnac3, Stac3, Stat1, Steap3, Dst, Sun2, Tent4a, Tfrc, Thrsp, Tk1, Tnfrsf9, Tnfsf13, Tom1l2,
Trafd1, Trib3, Trim24, TRIM30E-PS1, TRIM34B, Tsc22d1, Tsc22d2, Tstd3, Uap1l1, Usp18, Vim, Vsig10, Xpnpep2, Zfand2a, Zfp639, Zwint

Gene list: 24hr imatinib, methanesulfonate salt
